CPC013 HT29 6H-BRD-K19540840-10.0
Homo sapiens, Enrichr library LINCS L1000 Chem Pert

Set type: genes differentially expressed after treatment with a drug or compound
Resource: https://clue.io/

Up-regulated or higher (18):
- ABL1 (ABL proto-oncogene 1, non-receptor tyrosine kinase)
- ADH5 (alcohol dehydrogenase 5 (class III), chi polypeptide)
- ASB4 (ankyrin repeat and SOCS box containing 4)
- BATF (basic leucine zipper ATF-like transcription factor)
- CBFA2T2 (CBFA2/RUNX1 partner transcriptional co-repressor 2)
- CCDC33 (coiled-coil domain containing 33)
- CCHCR1 (coiled-coil alpha-helical rod protein 1)
- DLGAP4 (DLG associated protein 4)
- DSG2 (desmoglein 2)
- EDA2R (ectodysplasin A2 receptor)
- HBB (hemoglobin subunit beta)
- HSPA13 (heat shock protein family A (Hsp70) member 13)
- KCNK7 (potassium two pore domain channel subfamily K member 7)
- NOTCH1 (notch receptor 1)
- SNTB2 (syntrophin beta 2)
- SOX11 (SRY-box transcription factor 11)
- WNT7A (Wnt family member 7A)
- WSB2 (WD repeat and SOCS box containing 2)

Down-regulated or lower (14):
AURKA, PVR, SH3BP5, MTCL1, PVALB, CRYGB, NOS3, SMNDC1, ARHGAP35, DDX31, DIRAS3, GUF1, NR2E3, LDLRAP1
